Experiment: linc1595 experiment 151
Species: Mus musculus
Database: LncRNA2Target, expression changes after lncRNA knockdown or overexpression

Genes that go up (29):
6230424C14Rik, Aadac, Adam11, Arhgap18, Cacfd1, Chd7, Dennd6b, Edil3, Farp2, Fgfr1, Flna, Fras1, Gtf2i, Ntn3, Pgm2l1, Plxnb1, Pom121, Rarg, Rflnb, Rtl8c, Sema5a, Slc29a4, Spta1, St8sia4, Tafa4,
Tfeb, Trio, Ubap2, Zfp142

Genes that go down (7):
Acp6, Arl5c, Cdca3, Mrps16, Nipsnap2, Trnau1ap, Vapb
